# A549 DROXINOSTAT 100NM 24H

Organism: Homo sapiens
Source: Enrichr library Sciplex Drug Perturbation Signatures 2025
Set type: genes differentially expressed after treatment with a drug or compound
Resource: https://jaspar.elixir.no/

Up-regulated or higher (500):
AAK1, ABHD3, ABI2, ACACA, ACLY, ACO2, ADAM17, ADAM9, ADD1, ADIPOR2, AFF4, AGR2, AKAP12, AKR1C2, ALDH1A1, ALDH3A1, AMBRA1, ANKFY1, ANKMY1, ANKRD52, ANLN, ANO6, ANP32A, ANP32B, ANXA11,
ANXA2, ANXA4, AP1S3, APTX, ARHGAP11B, ARHGAP17, ARHGDIA, ARID2, ARL4C, ARRB1, ASAP1, ASCC2, ASCC3, ASPM, ATAD5, ATIC, ATP5MC2, ATP5MF, ATP5MJ, ATRX, ATXN2, ATXN7, ATXN7L1, BBX, BCAR3,
BCL2L1, BCL2L11, BDP1, BMAL2, BMP4, BMPR2, BMS1, BOD1L1, BOP1, BRCA1, BRCA2, BRI3BP, BRIP1, BTBD7, CA12, CADM2, CAMKMT, CASK, CAVIN1, CBL, CBX5, CC2D2A, CCNY, CCT3, CCT7,
CD63, CDC42BPA, CDK12, CDK5RAP2, CEACAM6, CELF1, CFAP44, CGGBP1, CHD1, CHEK2, CHORDC1, CIRSR, CKAP4, CLIP1, CLSPN, CLTC, CNOT2, COL27A1, COL5A2, COPE, COQ4, COX4I1, COX8A, CPNE4, CPSF6,
CRADD, CSNK1G2, CTNNA1, CTPS2, CUEDC1, CUL3, CUL5, CWC27, CWF19L2, CYRIB, D2HGDH, DCBLD2, DCLK2, DDOST, DDX42, DDX56, DENND1A, DENND5A, DENR, DEPDC5, DFFA, DGKH, DHDDS, DIAPH3, DIPK1A,
DKK1, DNA2, DNAJB14, DNAJC1, DNAJC13, DNAJC5, DNM1, DNM1L, DNM2, DNPEP, DOCK3, DPP7, DPY30, DSCAM, DSPP, DST, DYNLRB1, ECH1, ECPAS, ECT2, EDF1, EEF2, EFTUD2, EIF2AK2, EIF3B,
EIF3D, EIF3H, EIF3K, EIF4B, EIF4G1, EIF5AL1, EIF5B, EMC10, EMC3, ENO1, ERBIN, ERC1, ERI3, ERP29, ETNK1, EXOC4, FAM107B, FCHO2, FGD4, FGFR1, FKBP10, FKBP15, FLNA, FLNB, FOXJ3,
FOXK1, FOXRED2, FTL, G3BP1, GALNT15, GAN, GANAB, GCLM, GGH, GINS1, GINS4, GLI2, GNG12, GNPDA1, GON4L, GPAT3, GPC6, GSK3A, GTF2F1, GTF2IRD1, GTF3C1, GTSE1, GULP1, HACD3, HARS1,
HECTD1, HELLS, HERC4, HJURP, HLCS, HMOX2, HNF1A, HNRNPA2B1, HNRNPLL, HSP90AA1, HSP90AB1, HSPA5, ICE2, IGF1R, IGF2BP1, IMMP2L, INHBB, INO80, INVS, IPO11, IQGAP1, ITFG1, ITPK1, KANSL1, KCNMA1,
KCTD9, KDM2A, KIF4A, KLHL5, KPNB1, KRT18, KRT19, KRT7, KRT8, KRT81, LARS2, LDHA, LGALS3, LIN9, LMAN2, LNPK, LRP6, LRPPRC, LRRC23, LRRFIP1, LRSAM1, LURAP1L, MACF1, MACROH2A2, MAGED1,
MAML3, MAP2K1, MAP3K20, MAP3K8, MAP4K4, MAP7, MARCHF6, MARCHF7, MARCKS, MARK2, MAST2, MASTL, MBTD1, MCM10, MCM6, MCPH1, MECP2, MED13L, MED14, MEGF9, METTL15, MGST1, MGST2, MGST3, MKI67,
MMS22L, MNX1, MPHOSPH9, MPV17, MRPL30, MRTFB, MSH2, MSH3, MUSK, MVD, MYBBP1A, MYO5A, MYO9B, MYOF, NALF1, NAP1L4, NAPB, NCOA3, NCOA6, NEBL, NEDD9, NFIB, NIN, NIPSNAP2, NOL10,
NONO, NOTCH2, NPLOC4, NPM1, NR2F6, NSMCE1, NUCKS1, NXN, ODR4, OSBPL8, P4HA1, PA2G4, PAAF1, PALS1, PCGF2, PCM1, PDCD6IP, PDE4B, PDE4D, PDE7B, PDGFD, PDIA3, PFN1, PHGDH, PIGN,
PIK3C2B, PITPNC1, PKM, PKP4, PLEKHA5, PLEKHA7, PLP2, PNKD, POLE, POLK, POLR1A, PON3, POTEF, PPA2, PPRC1, PRKAR2A, PRKCA, PROCR, PSMA7, PTK2, PTP4A2, PTPN2, PUM2, RAB33B, RAB35,
RABGAP1, RABL6, RACK1, RAD18, RAD23B, RAD54B, RAPGEF2, RBL1, RBPJ, RC3H2, RERE, RNF111, RNF149, RNF38, RNF4, RNF43, RPAP2, RPL19, RPL23A, RPL29, RPL31, RPL38, RPL8, RPLP1, RPLP2,
RPS27A, RPS3, RPS5, RPS6KA3, RRM1, RSL1D1, RSPO3, RSRC1, RYK, SCARB1, SCARB2, SCD, SELENOS, SEPTIN10, SET, SETD2, SETX, SH2D4A, SHKBP1, SHOC2, SIK3, SLC39A11, SLC3A2, SLC44A1, SLC7A11,
SLC7A5, SLX4IP, SMAP1, SMARCC1, SMC1A, SMC3, SMC4, SMCHD1, SMG9, SMIM14, SMYD3, SND1, SNF8, SNRPA, SNRPA1, SNRPB, SNX5, SOAT1, SPC25, SPICE1, SPOP, SRC, SRP72, SRPK2, SSB,
STAU1, STK24, STRBP, STRN3, SURF4, SUSD1, SUZ12, SYMPK, SYNGR2, TAC4, TAF15, TAF1D, TAF2, TARS1, TBC1D5, TBX3, TCF3, TCF7L2, TCOF1, TET2, TFPI2, TGOLN2, TMEM116, TMEM245, TMEM260,
TMPO, TMSB10, TMTC2, TNFRSF10A, TOMM40, TOP2A, TRAM1, TRAPPC9, TRIM37, TRIP12, TTLL10, TUBA1B, TUBA1C, TUBGCP5, TXN2, TXNRD1, UACA, UBA2, UBE2V2, UBL4A, UBTF, UGGT1, UQCRC1, USP14, USP22,
USP25, USP32, VAC14, VPS13D, VPS45, VPS4B, VRK2, VTI1A, WAC, WBP2, WDR43, WWC2, WWTR1, XPO4, YWHAB, ZBTB38, ZC3H8, ZCCHC2, ZCCHC7, ZFHX3, ZGRF1, ZNF236, ZNF609, ZNF638, ZNF75A

Down-regulated or lower (500):
ABCC3, ABCC4, ABHD12, ABL1, ABL2, ABTB2, ACACB, ACBD3, ACOT7, ACSL3, ACTN1, ADAM10, ADD3, ADNP, AFF1, AFTPH, AGFG1, AHI1, AKAP9, AKR1B1, AKR1B10, AKR1C1, AKT3, ANAPC5, ANK3,
ANKIB1, ANKRD44, ANKS1A, ANXA1, ANXA7, AOPEP, APBB2, APP, APPL2, ARF4, ARHGAP12, ARHGAP24, ARHGAP26, ARHGAP32, ARHGAP35, ARHGEF28, ARL15, ARMC9, ASH1L, ATE1, ATF7IP, ATOSA, ATP1B1, ATP2B1, ATP8B1,
ATRN, ATXN1, AVL9, AVPI1, B4GALT1, BASP1, BFAR, BLVRB, BMPR1B, BRAF, BRD10, BRD3, BRWD3, CAB39, CACNA1D, CACNG8, CAMK2D, CASP9, CBFA2T2, CBR4, CCDC57, CCDC91, CD44, CD55, CDC73,
CDCA2, CDK19, CDS2, CEP170, CFH, CHFR, CHGB, CHMP4B, CLDN2, CLIP2, CLMN, CLU, CNOT1, CNOT12, CNOT6, CNTN1, CNTNAP3, CNTNAP3B, COBL, COMT, CORIN, CP, CPLANE1, CPPED1, CREBBP,
CRIM1, CS, CSGALNACT1, CST1, CTSD, CUL1, CYFIP1, DCAF10, DCAF6, DEGS1, DNAAF9, DOCK1, DOCK10, DPY19L1, DSTN, DTNB, DUSP16, DYNC1H1, DYNC2I2, EDN1, EFNA5, EGFR, EHBP1, EHMT1, EIF4G3,
ELF3, ELL2, ELMO1, EML4, EPS8, ERC2, ERCC1, ERGIC1, ERN1, ETV6, EVA1C, EXOC6B, F5, FA2H, FAM135A, FAM168A, FAM222B, FAT1, FBXL17, FBXL2, FBXO17, FBXO28, FCGBP, FER, FGA,
FHIT, FLOT1, FN1, FNDC3B, FOXK2, FOXP1, FRMD3, FSTL4, FUS, GABRB3, GBE1, GCNT3, GFPT1, GLS2, GMDS, GNB1, GOLGB1, GOLM2, GOSR1, GPBP1, GPCPD1, GPD2, GPRC5A, GPRIN3, GRAMD1A,
GRAMD1B, GRN, GSR, H3-3B, HACD1, HADHB, HDLBP, HEATR5A, HELZ, HGD, HGSNAT, HIF1A, HIP1, HIPK2, HLA-DMB, HM13, HNRNPC, HNRNPM, HOMER2, HSPA9, IAH1, IARS1, IER2, ILRUN, INPP4A,
INPP4B, INPP5B, INSR, INTS7, IPO7, IPO9, IREB2, ITFG2, ITGB5, ITPRID2, JARID2, JDP2, KBTBD2, KCNK5, KIAA0319, KIAA0319L, KIAA1549, KIF13A, KIRREL1, KLF3, KLF6, KLHL20, KPNA6, KSR1, KYNU,
LAMP2, LARP1B, LHFPL2, LIMCH1, LINGO2, LIPH, LITAF, LMAN1, LMNB2, LPAR1, LPCAT3, LPGAT1, LRBA, LRMDA, LRP10, LRP1B, LTBP1, LTBR, MACROD2, MAP3K14, MAP4K5, MAPK8, MAVS, MBNL1, MDM2,
MED29, MGLL, MKLN1, MLPH, MLXIP, MMAB, MPG, MRPL13, MSN, MTR, MTUS1, MUC5AC, MUC5B, MYADM, MYO1D, N4BP1, NCOR1, NDUFAB1, NDUFS1, NDUFV1, NEDD4, NF1, NFAT5, NFE2L2, NPAS2,
NQO1, NR4A1, NRDC, NRG1, NRP1, NSD1, NSMCE2, NT5C2, NTN4, NUAK2, NUMB, OLA1, OPHN1, ORC5, OSBPL10, PACS1, PAFAH1B1, PALLD, PAPPA, PAQR5, PARD3B, PATJ, PCCA, PCDH9, PCED1B,
PCNX2, PCSK5, PDE7A, PDS5A, PDXDC1, PERP, PHACTR2, PHC3, PHF21A, PHIP, PHYKPL, PIK3C2A, PIR, PLCB1, PLD3, PLD5, PLEC, PLPP1, POC1B, PON2, PPCDC, PPP1R12A, PPP1R21, PPP2R5C, PPP4R1,
PRG2, PRICKLE2, PRKAR1B, PRKDC, PROC, PRPF8, PSEN1, PTGES3, PTGR1, PTGS2, PTP4A1, PTPN13, PTPRJ, PTPRK, PUS7, PYGB, PYGL, QRICH1, RAB31, RAB40B, RALGAPA1, RALGPS2, RAP1B, RAPGEF1, RAPH1,
RARRES1, RASAL2, RBFOX3, RBM39, RBPMS, RDH10, REV3L, RFX2, RHEB, RHPN2, RIN2, RNASE12, RNF13, RNF19A, RNF216, RNF34, ROBO1, RORA, RPL13A, RPS7, RPS8, RPS9, RPTOR, RRBP1, RTN4RL2,
S100A10, SBF2, SCAF11, SDC1, SEC23A, SEC31A, SEMA3C, SEPTIN6, SEPTIN9, SERBP1, SERINC5, SERPINB1, SERPINE1, SETD5, SF1, SFTPA2, SGCE, SH3KBP1, SH3PXD2B, SHANK2, SHLD2, SKAP2, SKIL, SLC12A2, SLC20A2,
SLC22A3, SLC25A16, SLC25A21, SLC35F3, SLC38A9, SLC6A6, SMAD2, SMAD3, SMOX, SNAP25, SOD2, SON, SPAG9, SPATS2, SPPL2A, SQSTM1, SRGAP1, SRP54, SRSF11, SRSF4, ST6GAL2, STARD7, STIP1, STK10, STK39,
STXBP5, STYXL1, SUSD6, SYAP1, TACC1, TANC2, TAOK3, TASP1, TBC1D22A, TBC1D8, TCF25, TENT2, TFPI, THRB, THSD4, TIMP1, TJP1, TM4SF20, TM9SF3, TMED10, TMEM248, TMEM67, TMEM87A, TNFRSF10B, TNPO1,
TNRC18, TNRC6A, TNRC6B, TNS3, TOGARAM1, TOP6BL, TRIM27, TRIO, TRIP11, TRIP4, TRPM7, TTC19, UBAP2, UBASH3B, UBE2E1, UBE2R2, UBE3A, UBE3C, UBN1, UBR5, UNK, URI1, USP3, USP34, USP36,
USP53, USP9X, UVRAG, VMP1, VPS53, VPS54, VSIG10, WDR20, WDR44, WDR73, WDSUB1, XIAP, XPOT, XRCC5, XRN2, YAP1, YARS1, YES1, YWHAZ, YY1AP1, ZFAND3, ZFP14, ZHX3, ZMAT4, ZMYM2
